LJP006 A549 24H-mitoxantrone-0.12
Homo sapiens, Enrichr library LINCS L1000 Chem Pert

Set type: genes differentially expressed after treatment with a drug or compound
Resource: https://clue.io/

Up-regulated or higher (109):
- NKX3-1 (NK3 homeobox 1)
- SERPINE1 (serpin family E member 1)
- CLNS1A (chloride nucleotide-sensitive channel 1A)
- BTG2 (BTG anti-proliferation factor 2)
- AMIGO2 (adhesion molecule with Ig like domain 2)
- AGRN (agrin)
- DDB2 (damage specific DNA binding protein 2)
- INPP1 (inositol polyphosphate-1-phosphatase)
- C5 (complement C5)
- TRAPPC6A (trafficking protein particle complex subunit 6A)
- YPEL5 (yippee like 5)
- MT1E (metallothionein 1E)
- ALDH5A1 (aldehyde dehydrogenase 5 family member A1)
- DUSP14 (dual specificity phosphatase 14)
- KLF4 (KLF transcription factor 4)
- EPS8L2 (EPS8 signaling adaptor L2)
- ETHE1 (ETHE1 persulfide dioxygenase)
- KRT6A (keratin 6A)
- GATA6 (GATA binding protein 6)
- FOLR1 (folate receptor alpha)
- TRIM29 (tripartite motif containing 29)
- ARHGAP44 (Rho GTPase activating protein 44)
- ROGDI (rogdi atypical leucine zipper)
- AAMDC (adipogenesis associated Mth938 domain containing)
- ARL4C (ARF like GTPase 4C)
- BHLHE41 (basic helix-loop-helix family member e41)
- RPS27L (ribosomal protein S27 like)
- PLK2 (polo like kinase 2)
- HLA-C (major histocompatibility complex, class I, C)
- KRT4 (keratin 4)
- GRN (granulin precursor)
- FGG (fibrinogen gamma chain)
- DHRS1 (dehydrogenase/reductase 1)
- MAOA (monoamine oxidase A)
- FDXR (ferredoxin reductase)
- IER5 (immediate early response 5)
- CDKN1A (cyclin dependent kinase inhibitor 1A)
- MT2A (metallothionein 2A)
- MVP (major vault protein)
- GAA (alpha glucosidase)
- PSMB8 (proteasome 20S subunit beta 8)
- SESN1 (sestrin 1)
- ADAMTS1 (ADAM metallopeptidase with thrombospondin type 1 motif 1)
- SFN (stratifin)
- CTTN (cortactin)
- CCND1 (cyclin D1)
- STEAP3 (STEAP3 metalloreductase)
- TAX1BP3 (Tax1 binding protein 3)
- H2BC12 (H2B clustered histone 12)
- SKIC2 (SKI2 subunit of superkiller complex)
- SEL1L3 (SEL1L family member 3)
- BANK1 (B cell scaffold protein with ankyrin repeats 1)
- SPATA20 (spermatogenesis associated 20)
- TIGAR (TP53 induced glycolysis regulatory phosphatase)
- PODXL (podocalyxin like)
- ANXA4 (annexin A4)
- LIMCH1 (LIM and calponin homology domains 1)
- HLA-B (major histocompatibility complex, class I, B)
- TRIAP1 (TP53 regulated inhibitor of apoptosis 1)
- ZMAT3 (zinc finger matrin-type 3)
- CFB (complement factor B)
- ITGA3 (integrin subunit alpha 3)
- MAF (MAF bZIP transcription factor)
- FLRT3 (fibronectin leucine rich transmembrane protein 3)
- OPTN (optineurin)
- UGDH (UDP-glucose 6-dehydrogenase)
- H2BC5 (H2B clustered histone 5)
- PDGFA (platelet derived growth factor subunit A)
- CCDC90B (coiled-coil domain containing 90B)
- SLC1A1 (solute carrier family 1 member 1)
- GOLGA8B (golgin A8 family member B)
- TNFRSF10B (TNF receptor superfamily member 10b)
- MMP7 (matrix metallopeptidase 7)
- MICALL1 (MICAL like 1)
- GLS (glutaminase)
- SEMA3C (semaphorin 3C)
- DSP (desmoplakin)
- STAT3 (signal transducer and activator of transcription 3)
- SERPINB5 (serpin family B member 5)
- RBKS (ribokinase)
- LBH (LBH regulator of Wnt signaling pathway)
- GSN (gelsolin)
- GSTA4 (glutathione S-transferase alpha 4)
- GFOD1 (Gfo/Idh/MocA-like oxidoreductase domain containing 1)
- RND3 (Rho family GTPase 3)
- COL4A5 (collagen type IV alpha 5 chain)
- H2AC6 (H2A clustered histone 6)
- MT1X (metallothionein 1X)
- TRIM22 (tripartite motif containing 22)
- GADD45A (growth arrest and DNA damage inducible alpha)
- KRT17 (keratin 17)
- TM4SF1 (transmembrane 4 L six family member 1)
- RFX5 (regulatory factor X5)
- CCNG2 (cyclin G2)
- ISG15 (ISG15 ubiquitin like modifier)
- FAS (Fas cell surface death receptor)
- KRT5 (keratin 5)
- TGM2 (transglutaminase 2)
- KRT14 (keratin 14)
- HLA-DQA1 (major histocompatibility complex, class II, DQ alpha 1)
- PERP (p53 apoptosis effector related to PMP22)
- COL9A2 (collagen type IX alpha 2 chain)
- EPAS1 (endothelial PAS domain protein 1)
- KRT16 (keratin 16)
- PLXNB2 (plexin B2)
- TP53I3 (tumor protein p53 inducible protein 3)
- JAG1 (jagged canonical Notch ligand 1)
- DNM1L (dynamin 1L)
- SGK1 (serum/glucocorticoid regulated kinase 1)

Down-regulated or lower (129):
TACC3, KIF14, PBK, ARL6IP1, LBR, AURKB, TTK, CCNF, HES1, HSD17B11, KIF15, GINS2, CXCL14, KIF20A, TACC1, CDC6, KIF18B, SAP30, FABP7, FOXM1, CENPE, RFC3, COL10A1, CENPF, CDCA8,
SLC1A4, CDKN3, HOPX, BRCA1, DCN, OIP5, RAD54B, NCAPG, TRA2B, DEK, TEX10, UBE2C, TPX2, HELLS, PLK4, H2AZ1, UBE2S, PLIN2, HILPDA, MKI67, MELK, SPC25, RHOBTB3, ASPM, MSH2,
MAD2L1, NDC80, SUV39H1, RFC4, YKT6, KIF23, EMP2, CENPN, MMP9, RMI1, CDC20, HMMR, TDP1, DSCC1, CDK1, DEPDC1, GTSE1, MCM10, SCD, TNC, CKS2, SGCB, TMPO, CEP55, PRIM1,
CENPU, CDC25A, HBB, KIF11, H2BC8, PRC1, TFF3, H2AZ2, SPP1, USP1, HJURP, HADH, SLC7A11, ISLR, STMN1, DTL, NEK2, CDH1, TOP2A, GINS1, CCNB2, KPNA2, KIF4A, DBF4, HMGB2,
SPARC, BUB1, CDCA4, GGH, LYZ, CDCA3, SERPINF1, FBXO5, FANCI, DLGAP5, LAMP5, AURKA, HPRT1, SFRP4, SPTBN1, CENPA, NUSAP1, SMC2, CCNA2, ECT2, FAR2, PLK1, DUT, LAPTM4B, SMC4,
SPARCL1, MCM3, BIRC5, RRM2
